Organism: Homo sapiens
Source: Harmonizome dataset Tahoe Therapeutics Tahoe 100M Perturbation Atlas
Set type: drug perturbation
Association: gene-drug perturbation associations by differential expression of gene following drug perturbation
Measurement: gene expression by RNA-seq

Increased expression (100):
- KDELR2 (KDEL endoplasmic reticulum protein retention receptor 2)
- DSCAM (DS cell adhesion molecule)
- HSP90AB1 (heat shock protein 90 alpha family class B member 1)
- SQSTM1 (sequestosome 1)
- RORA (RAR related orphan receptor A)
- ALCAM (activated leukocyte cell adhesion molecule)
- LMO7 (LIM domain 7)
- LPP (LIM domain containing preferred translocation partner in lipoma)
- HSPD1 (heat shock protein family D (Hsp60) member 1)
- ERBIN (erbb2 interacting protein)
- ITGA2 (integrin subunit alpha 2)
- RPS12 (ribosomal protein S12)
- INTS6 (integrator complex subunit 6)
- PITPNC1 (phosphatidylinositol transfer protein cytoplasmic 1)
- PDE4D (phosphodiesterase 4D)
- DOCK5 (dedicator of cytokinesis 5)
- EZR (ezrin)
- UBR5 (ubiquitin protein ligase E3 component n-recognin 5)
- BCAS3 (BCAS3 microtubule associated cell migration factor)
- PDE10A (phosphodiesterase 10A)
- ADAMTS12 (ADAM metallopeptidase with thrombospondin type 1 motif 12)
- MMAB (metabolism of cobalamin associated B)
- HNRNPC (heterogeneous nuclear ribonucleoprotein C)
- PACSIN2 (protein kinase C and casein kinase substrate in neurons 2)
- ARHGAP21 (Rho GTPase activating protein 21)
- SMURF1 (SMAD specific E3 ubiquitin protein ligase 1)
- SGIP1 (SH3GL interacting endocytic adaptor 1)
- TBL1XR1 (TBL1X/Y related 1)
- ZNF292 (zinc finger protein 292)
- NPM1 (nucleophosmin 1)
- ERRFI1 (ERBB receptor feedback inhibitor 1)
- PHF3 (PHD finger protein 3)
- GNAS (GNAS complex locus)
- ASAP1 (ArfGAP with SH3 domain, ankyrin repeat and PH domain 1)
- MAP1B (microtubule associated protein 1B)
- PKM (pyruvate kinase M1/2)
- PRRC2C (proline rich coiled-coil 2C)
- ABI3BP (ABI family member 3 binding protein)
- MYO5B (myosin VB)
- ZFAND3 (zinc finger AN1-type containing 3)
- WNK1 (WNK lysine deficient protein kinase 1)
- SOX4 (SRY-box transcription factor 4)
- CTNNA1 (catenin alpha 1)
- PDE3A (phosphodiesterase 3A)
- GBE1 (1,4-alpha-glucan branching enzyme 1)
- HSP90AA1 (heat shock protein 90 alpha family class A member 1)
- EFNA5 (ephrin A5)
- FOXP1 (forkhead box P1)
- ANXA2 (annexin A2)
- MYO1D (myosin ID)
- NAP1L1 (nucleosome assembly protein 1 like 1)
- ARIH1 (ariadne RBR E3 ubiquitin protein ligase 1)
- SEC31A (SEC31 homolog A, COPII component)
- SAMD4A (sterile alpha motif domain containing 4A)
- ZSWIM6 (zinc finger SWIM-type containing 6)
- ANO6 (anoctamin 6)
- PICALM (phosphatidylinositol binding clathrin assembly protein)
- ITPR2 (inositol 1,4,5-trisphosphate receptor type 2)
- USP34 (ubiquitin specific peptidase 34)
- EEF2 (eukaryotic translation elongation factor 2)
- HNRNPA2B1 (heterogeneous nuclear ribonucleoprotein A2/B1)
- RPS8 (ribosomal protein S8)
- RAD51B (RAD51 paralog B)
- ZNF638 (zinc finger protein 638)
- TANC2 (tetratricopeptide repeat, ankyrin repeat and coiled-coil containing 2)
- LRRFIP1 (LRR binding FLII interacting protein 1)
- MAP3K2 (mitogen-activated protein kinase kinase kinase 2)
- SRRM2 (serine/arginine repetitive matrix 2)
- TBC1D22A (TBC1 domain family member 22A)
- RUNX1 (RUNX family transcription factor 1)
- AGAP1 (ArfGAP with GTPase domain, ankyrin repeat and PH domain 1)
- SLC12A2 (solute carrier family 12 member 2)
- RERE (arginine-glutamic acid dipeptide repeats)
- RAB2A (RAB2A, member RAS oncogene family)
- PPP3CA (protein phosphatase 3 catalytic subunit alpha)
- MYCBP2 (MYC binding protein 2)
- EIF2AK2 (eukaryotic translation initiation factor 2 alpha kinase 2)
- OGA (O-GlcNAcase)
- EGFR (epidermal growth factor receptor)
- MACF1 (microtubule actin crosslinking factor 1)
- PRELID2 (PRELI domain containing 2)
- NAV1 (neuron navigator 1)
- POTEF (POTE ankyrin domain family member F)
- BIRC6 (baculoviral IAP repeat containing 6)
- FMNL2 (formin like 2)
- FLNB (filamin B)
- PRKCA (protein kinase C alpha)
- MKLN1 (muskelin 1)
- FTH1 (ferritin heavy chain 1)
- NABP1 (nucleic acid binding protein 1)
- IGF2BP2 (insulin like growth factor 2 mRNA binding protein 2)
- ITCH (itchy E3 ubiquitin protein ligase)
- MCL1 (MCL1 apoptosis regulator, BCL2 family member)
- SBF2 (SET binding factor 2)
- AKAP13 (A-kinase anchoring protein 13)
- JARID2 (jumonji and AT-rich interaction domain containing 2)
- ATP13A3 (ATPase 13A3)
- PLOD2 (procollagen-lysine,2-oxoglutarate 5-dioxygenase 2)
- PABPC1 (poly(A) binding protein cytoplasmic 1)
- VCL (vinculin)

Decreased expression (99):
VIM, FN1, GAPDH, TMSB10, AKAP12, B2M, HSPA5, NDRG1, IGF2, WSB1, MMP1, GPC6, HSP90B1, PTK2, PTMA, JMJD1C, RNF213, ITGB1, RPL23, ANKRD12, LAMB3, CCNI, GOLGA4, LDHA, FNDC3B,
P4HA1, BPTF, HELZ, CNOT2, ZBTB20, PARD3, MAGI2, MDGA2, NF1, SCD, INHBA, ASPH, SERPINE1, CDH13, MAML2, IGFBP3, CLTC, DST, RPS6, FAM13A, HERC4, TPT1, NPEPPS, ANKRD28, CANX,
NALF1, KMT2C, ERO1A, PDLIM5, SLC2A3, MAP4K4, TRIO, KMT2E, TPM4, MED13, PTPRG, HMGA2, RPL35A, COL6A3, FTL, NAMPT, CD44, IMMP2L, ERC2, RICTOR, CD55, MYO10, TAS2R14, VMP1, RPL37A,
NAV2, EIF1, EXT1, ARHGAP12, PSD3, HIVEP2, ESYT2, DCBLD2, ELL2, YAP1, RRBP1, AKAP9, ADAMTS6, RIGI, SND1, BTAF1, MBD5, MT2A, GMDS, KTN1, CNKSR3, MYO1E, METTL15, CXCL8

Set: Balsalazide (sodium hydrate)_NCI-H596
Balsalazide (sodium hydrate) perturbation in NCI-H596 cell line (Tahoe Therapeutics)
